LJP008 HEPG2 24H-BIX-01294-10
Homo sapiens, Enrichr library LINCS L1000 Chem Pert

Set type: genes differentially expressed after treatment with a drug or compound
Resource: https://clue.io/

Up-regulated or higher (102):
- ABCC1 (ATP binding cassette subfamily C member 1 (ABCC1 blood group))
- ABHD4 (abhydrolase domain containing 4, N-acyl phospholipase B)
- ADO (2-aminoethanethiol dioxygenase)
- AKR1C1 (aldo-keto reductase family 1 member C1)
- ATP6V0E1 (ATPase H+ transporting V0 subunit e1)
- ATP9A (ATPase phospholipid transporting 9A)
- AUTS2 (activator of transcription and developmental regulator AUTS2)
- BCL6 (BCL6 transcription repressor)
- BHLHE40 (basic helix-loop-helix family member e40)
- BMP2 (bone morphogenetic protein 2)
- BPGM (bisphosphoglycerate mutase)
- BTG1 (BTG anti-proliferation factor 1)
- CCL19 (C-C motif chemokine ligand 19)
- CCND2 (cyclin D2)
- CD52 (CD52 molecule)
- CD55 (CD55 molecule (Cromer blood group))
- CD9 (CD9 molecule)
- CDKN1C (cyclin dependent kinase inhibitor 1C)
- CTBP2 (C-terminal binding protein 2)
- CXCL13 (C-X-C motif chemokine ligand 13)
- CXCL5 (C-X-C motif chemokine ligand 5)
- CXCL8 (C-X-C motif chemokine ligand 8)
- CYB5A (cytochrome b5 type A)
- CYLD (CYLD lysine 63 deubiquitinase)
- EGR2 (early growth response 2)
- ELOVL5 (ELOVL fatty acid elongase 5)
- EPS8 (EGFR pathway substrate 8, signaling adaptor)
- FCMR (Fc mu receptor)
- FGFR1 (fibroblast growth factor receptor 1)
- FOSL1 (FOS like 1, AP-1 transcription factor subunit)
- FOXO3 (forkhead box O3)
- GABARAPL1 (GABA type A receptor associated protein like 1)
- GADD45A (growth arrest and DNA damage inducible alpha)
- GALNT7 (polypeptide N-acetylgalactosaminyltransferase 7)
- GCLC (glutamate-cysteine ligase catalytic subunit)
- GCLM (glutamate-cysteine ligase modifier subunit)
- GLA (galactosidase alpha)
- GPRC5A (G protein-coupled receptor class C group 5 member A)
- GULP1 (GULP PTB domain containing engulfment adaptor 1)
- H2BC12 (H2B clustered histone 12)
- HECA (HECA ribonucleoprotein granule regulator)
- HES1 (hes family bHLH transcription factor 1)
- HEY1 (hes related family bHLH transcription factor with YRPW motif 1)
- HMGCS1 (3-hydroxy-3-methylglutaryl-CoA synthase 1)
- HMOX1 (heme oxygenase 1)
- HOXB6 (homeobox B6)
- ICAM1 (intercellular adhesion molecule 1)
- IDS (iduronate 2-sulfatase)
- IGFBP3 (insulin like growth factor binding protein 3)
- IRS2 (insulin receptor substrate 2)
- KDM3A (lysine demethylase 3A)
- KDM5A (lysine demethylase 5A)
- KDM5B (lysine demethylase 5B)
- KLHL21 (kelch like family member 21)
- KRT17 (keratin 17)
- LAMB3 (laminin subunit beta 3)
- LAMC2 (laminin subunit gamma 2)
- LDHB (lactate dehydrogenase B)
- LYN (LYN proto-oncogene, Src family tyrosine kinase)
- MAFF (MAF bZIP transcription factor F)
- MAP1B (microtubule associated protein 1B)
- MAP1LC3B (microtubule associated protein 1 light chain 3 beta)
- MBNL1 (muscleblind like splicing regulator 1)
- MLLT11 (MLLT11 transcription factor 7 cofactor)
- MMP12 (matrix metallopeptidase 12)
- MMP7 (matrix metallopeptidase 7)
- MSN (moesin)
- MYH11 (myosin heavy chain 11)
- NQO1 (NAD(P)H quinone dehydrogenase 1)
- PEA15 (proliferation and apoptosis adaptor protein 15)
- PFKFB3 (6-phosphofructo-2-kinase/fructose-2,6-biphosphatase 3)
- PHF20 (PHD finger protein 20)
- PHLDA2 (pleckstrin homology like domain family A member 2)
- PRKAR2B (protein kinase cAMP-dependent type II regulatory subunit beta)
- PRKCQ (protein kinase C theta)
- RIOK3 (RIO kinase 3)
- RND3 (Rho family GTPase 3)
- RRAGD (Ras related GTP binding D)
- RRAS2 (RAS related 2)
- RUNX3 (RUNX family transcription factor 3)
- SDCBP (syndecan binding protein)
- SERINC5 (serine incorporator 5)
- SERPINE1 (serpin family E member 1)
- SFN (stratifin)
- SLC7A11 (solute carrier family 7 member 11)
- SNAI2 (snail family transcriptional repressor 2)
- SOX4 (SRY-box transcription factor 4)
- SQSTM1 (sequestosome 1)
- SWAP70 (switching B cell complex subunit SWAP70)
- TGFBR3 (transforming growth factor beta receptor 3)
- TIGAR (TP53 induced glycolysis regulatory phosphatase)
- TIMP1 (TIMP metallopeptidase inhibitor 1)
- TMEM204 (transmembrane protein 204)
- TNIP1 (TNFAIP3 interacting protein 1)
- TRD (T cell receptor delta locus)
- TRDV3 (T cell receptor delta variable 3)
- TXNRD1 (thioredoxin reductase 1)
- USP7 (ubiquitin specific peptidase 7)
- VIM (vimentin)
- VPS37B (VPS37B subunit of ESCRT-I)
- WSB1 (WD repeat and SOCS box containing 1)
- ZFAND5 (zinc finger AN1-type containing 5)

Down-regulated or lower (139):
DCN, FGFR3, TIMP3, MAGED1, PXMP2, SEMA3F, CEBPA, ORM1, CA12, KDELR3, FGG, CAV1, GGCX, SLC37A4, PPP1R3C, FGA, NME1, CRLF1, C2CD5, NIPSNAP1, CXCL12, EHBP1, ALDH8A1, TPM1, RWDD2B,
PROS1, AKT1, PRDX2, APOH, LOX, TUBB, ASS1, GAA, AGT, POSTN, LYZ, CXCL9, MLEC, POLE2, CDKN2C, CCNA2, SERPINF1, CLIC4, GRB14, ADGRG6, IFITM3, PNMA2, YWHAE, TF, COL3A1,
MRPL12, DCXR, IMPA2, TP53, CTSH, B3GNT1, PDIA6, IGF1, FGL1, PYCR1, IGFBP4, CDH2, SFRP1, ADH6, ANPEP, AKR7A2, ITIH2, SHMT1, LGALS3BP, APOA2, DMD, ENO3, GATM, PRDX4, LYPLA1,
APOM, CADM1, PPIC, SELENOP, GLUD1, SERPINE2, NREP, TNS3, GALE, SNX10, TNNT1, CXCL10, HMGA2, TSPAN6, LAMB1, IFITM2, SERPINA7, CFI, HLF, FGFR4, SKIC8, BIRC5, ACAT1, MS4A6A, EFEMP1,
CBS, TOP2A, PCLAF, HSP90B1, CMAHP, SERPINA1, EDNRA, STRA13, UGT2B28, CDC20, MET, SLCO2B1, FGB, PDGFC, SERPINA6, GRIA2, PTTG1, DMTF1, PHGDH, PSAT1, ALOX5, APOC1, TTR, MAGEA3, KDELR2,
TYMS, GLUD2, ELP1, THY1, P4HB, MRPS16, AMBP, STMN1, TCN1, SCD, UGT2A3, ASNS, IDH2, OLFML3
